Gene set: PSMD7
Species: Homo sapiens
Database: Harmonizome dataset CM4AI KOLF21J CRISPRi Gene Perturbation Atlas
Description: proteasome (prosome, macropain) 26S subunit, non-ATPase, 7. The 26S proteasome is a multicatalytic proteinase complex with a highly ordered structure composed of 2 complexes, a 20S core and a 19S regulator. The 20S core is composed of 4 rings of 28 non-identical subunits; 2 rings are composed of 7 alpha subunits and 2 rings are composed of 7 beta subunits. The 19S regulator is composed of a base, which contains 6 ATPase subunits and 2 non-ATPase subunits, and a lid, which contains up to 10 non-ATPase subunits. Proteasomes are distributed throughout eukaryotic cells at a high concentration and cleave peptides in an ATP/ubiquitin-dependent process in a non-lysosomal pathway. An essential function of a modified proteasome, the immunoproteasome, is the processing of class I MHC peptides. This gene encodes a non-ATPase subunit of the 19S regulator. A pseudogene has been identified on chromosome 17. [provided by RefSeq, Jul 2008] (NCBI Entrez Gene Database, 5713)
Set type: gene perturbation
Association: gene-gene perturbation associations by differential expression of gene A following perturbation of gene B
Measurement: gene expression by RNA-seq

Increased expression (371):
INAFM2, MATN3, NPHS1, DNASE2, RHOD, CPS1, DCAF4, MISP3, TGFBRAP1, MAP3K5, ANO8, FOXB1, ZFP2, FREM1, LRCH2, BICC1, GAPDHS, FOSL1, SMOX, CRAT, RRP8, ZNF28, TRPV1, ITGB4, CORO7,
H2BC8, PLEKHF2, ADGRA2, H2BC13, SULF2, DHX37, TSPAN11, DUSP28, C5orf63, ERN2, TCHH, BMF, TMEM26, LRRC8E, SPESP1, CSRP1, PTGES, USF1, P4HA3, CCM2L, CRB2, PLAGL1, PCDHB8, DCAF4L1, DYRK1B,
CYTIP, ADCK2, PLXDC1, ADGRE5, TMEM151B, SLC26A5, CRB3, BOLA2B, FBLN7, RNF168, PPT2, USP53, C9orf153, ZNF610, SH3RF3, FBXW4, NLRP2, CD164L2, ZNF454, EHBP1L1, TRDN, IFI6, NUDT19, GPATCH3, CRYGS,
ZNF155, H2BC21, SUSD3, ANKEF1, DUSP19, CORT, OLIG1, HNRNPA1L2, RAB3A, XKR9, MORN3, KDM6B, SIRT4, HYKK, FBLN5, ARSA, RET, ARHGEF16, COL26A1, CDK15, SPMIP4, CIAO3, ODR4, PHF24, EFNB1,
FDXACB1, MAN2C1, ACTA2, GTF2IRD2, GIPR, ANO9, TRIM34, RDH5, BDKRB2, SHROOM1, ZNF442, CYP39A1, MAP6D1, ADSS1, FAAP100, DNAAF19, LINC02560, TMT1B, C1orf202, H4C16, H2AC16, SPDYE10, CCDC200, CMKLR2, INSYN2B,
ERFE, SPACA6, TAFA3, ODAD4, VPS50, PRELID3A, H2AC8, ABHD14B, PRDM6, WSCD2, SAXO1, IL15RA, LCMT2, RBM34, SLX4, DDX43, ZDHHC19, CES3, ANGPT4, KLHL35, ZNF583, MAMSTR, BTN3A1, ENPP4, ABCC2,
COL20A1, RHOXF2, SVEP1, CCDC102A, HIVEP3, CASKIN1, GLIPR1L1, FOXI3, FURIN, CCDC120, SEMA3C, AKR1E2, ZNF630, ACP5, ANXA10, COL6A3, PRRG2, PPP1R42, LTBP2, TLE2, ZNF19, NANP, SLC6A11, TMED1, CBX4,
SNX33, TMBIM1, PCDHGA8, BAHCC1, SEC14L4, CYP26B1, GRIN3B, KLK10, ZEB1, CFAP44, FAHD2A, MOB3C, MPND, OAZ3, WDR49, KCNK6, ARHGAP24, KLF1, DNAJB13, IBA57, RGS11, KCNA6, OPRK1, CST6, RABGGTA,
CLRN1, SMIM24, CDHR1, FAM163A, GCHFR, ANKMY1, C6orf136, FLRT3, KLHL15, KLHL10, TMEM253, ADGRL4, MRGPRF, HLA-DMB, LAMB4, TMC5, SPIN2A, CNRIP1, ZNF605, C10orf105, SMPD1, SYT7, LYPD1, RPRML, INSM1,
BEAN1, NEIL1, CAMKK1, SYNM, DCPS, SCUBE3, EIF5AL1, PLD2, AGAP5, USP19, FERMT3, TMEM169, VAV1, SVOPL, PEX11G, SYT4, GNB3, LTBR, FSTL3, FSTL5, SMCO2, MAN2B2, DEFB134, ACRBP, MIXL1,
HHIPL1, SF1, DGKI, CHAD, GPR78, RBKS, LTB4R, ALG14, DNAH1, RANBP17, ANGPTL4, RHOV, OPN1SW, RHOB, NEFH, TRAF1, SNAI3, JPH2, PRDM15, ZNF675, LIG4, SH2D3C, WRAP53, COL11A2, LGALS9,
ECE2, PTCHD4, SPN, IFI16, NPB, ZNF763, CYP4Z1, KRTAP5-5, TNFSF9, FAAH2, ARHGEF40, PIK3CD, IGFBP4, S100A10, IMPA1, FAM217A, AP3B2, ADPRM, METAP1D, MED8, SMIM17, ZNF687, MAGEL2, PLPPR2, CRYGD,
OTUD1, SLC2A12, ARSI, CD247, GOLGA8A, CCDC172, NLRP12, MED16, ZNF598, PANX2, PNMA1, GLYCTK, NCF2, PIGB, PIGA, DAGLA, RNASE4, ELN, AADAT, HLCS, LRP2BP, CD302, DCLRE1A, FAM222B, DR1,
STX2, MTMR4, SURF6, PSMC3, TOX3, HSD17B4, ALG8, TRDMT1, OGN, IFNAR1, FAR1, WWOX, DNPEP, ZDHHC14, IFITM2, DENND5A, FMC1, IPO9, TRPC4AP, ATAD2B, BCAS4, TIMM44, UQCC3, EFHD2, COX18,
SYNPO2, INTS15, KIF4A, FAM76B, HDAC4, CHMP2B, SEMA3A, ARHGAP8, GNAI2, RNASEH2C, RFC4, COPS9, NUDT21, MYH11, SOCS3, MMRN2, CFL2, MXRA5, OCRL, APIP, STT3A

Decreased expression (194):
VLDLR, SPPL2B, PLXNB1, SLC25A12, FBXL2, FCHSD2, ZNF594, PIPOX, TIMM29, SPIRE2, CCDC28A, RPS6KB1, GON7, ZNF394, TYSND1, COLGALT2, HEXA, HAUS2, FIGNL1, IRAK1, GPR155, CXXC1, PCBD2, THAP2, TRIM11,
ECHDC3, USP51, PPP1R37, ADAMTS14, ALDH1A3, LAT2, FBXW9, BRF1, CAMSAP2, RHD, TSPAN2, GPR108, DPPA2, G6PD, ZSCAN23, PPP1R3F, NPR1, SPARCL1, ORC4, OSGEP, RBM4B, ZNF684, AKNA, STMN3, CEP85L,
USP8, FDX2, METTL27, BLTP3A, MEIOC, H2AC12, CIMAP3, RANBP6, PDE1C, ZNF12, RFXAP, CAMK4, SRSF6, FRMD6, CPNE7, HYI, IRF6, LYSMD2, CALCR, RNF40, ACP6, DTX3, CENPC, HACD1, POFUT4,
COL5A2, PLD1, ANKDD1B, RILPL2, LRRC7, NRM, CR1L, ZNF707, TMEM37, ENTPD5, ITM2A, FANCG, ZNF544, GRK4, TIGD7, FHDC1, CYP3A5, NEK5, EID2B, NPY1R, LOC102723564, PSMB9, IFT88, ACTC1, SNED1,
SYP, ADAM19, BPNT1, NTF3, SNX12, PSMG4, UBC, SURF1, TEAD4, HSPBP1, ZNF8, ANKLE2, CTSV, INPP5A, GJC1, BACH1, BRK1, CHST7, MAEA, NSD3, MRPL24, HDAC5, KHDC1, ASPHD1, RNF187,
RGS9, JPH3, IMMP2L, NDFIP1, UBA2, SSNA1, NCOA7, FAHD2B, C11orf71, INSIG2, TMEM178A, GAL3ST1, CEP44, ZNF420, ARHGEF1, DCBLD2, GATM, MAN1B1, TUBE1, HESX1, SLC41A3, ANKRD36C, NIPSNAP2, IL3RA, ESRP1,
ARL8A, PAK4, PSMD12, GATD1, RAB30, LOC107985101, LIPE, DOCK8, C2orf42, SRC, PDE10A, SFMBT2, RRM2B, NTHL1, MOGS, TMEM106A, ALDH4A1, B3GAT2, POMT2, RTL8B, H3C2, PCSK7, MOXD1, ATPSCKMT, HIP1R,
FOXD3, INO80B, CLGN, TOP3B, EMP3, CCDC126, LENG9, S100A16, SMAGP, CTCFL, PLBD2, ARSB, SAP130, NCOA4, ANKRD13D, ZDHHC22, SKP1, GNAL, CHRNA7
